Organism: Homo sapiens
Source: Harmonizome dataset NIBR DRUG-seq U2OS MoA Box Gene Expression Profiles
Set type: drug perturbation
Association: gene-drug perturbation associations by differential expression of gene following drug perturbation
Measurement: gene expression by RNA-seq

Increased expression (60):
- RPL35 (ribosomal protein L35)
- ATP6V0B (ATPase H+ transporting V0 subunit b)
- RPLP2 (ribosomal protein lateral stalk subunit P2)
- GUK1 (guanylate kinase 1)
- RPL18A (ribosomal protein L18a)
- CDC20 (cell division cycle 20)
- KRT18 (keratin 18)
- POLR2L (RNA polymerase II, I and III subunit L)
- FAU (FAU ubiquitin like and ribosomal protein S30 fusion)
- RPS9 (ribosomal protein S9)
- LSM7 (LSM7 homolog, U6 small nuclear RNA and mRNA degradation associated)
- RPL28 (ribosomal protein L28)
- C19orf33 (chromosome 19 open reading frame 33)
- UBA52 (ubiquitin A-52 residue ribosomal protein fusion product 1)
- RPS15 (ribosomal protein S15)
- ATOX1 (antioxidant 1 copper chaperone)
- PHPT1 (phosphohistidine phosphatase 1)
- TNNI3 (troponin I3, cardiac type)
- TUBB4B (tubulin beta 4B class IVb)
- IFI27L2 (interferon alpha inducible protein 27 like 2)
- ZNHIT1 (zinc finger HIT-type containing 1)
- LGALS1 (galectin 1)
- TMEM160 (transmembrane protein 160)
- GSTO1 (glutathione S-transferase omega 1)
- NDUFB7 (NADH:ubiquinone oxidoreductase subunit B7)
- UBC (ubiquitin C)
- NDUFA11 (NADH:ubiquinone oxidoreductase subunit A11)
- ECI1 (enoyl-CoA delta isomerase 1)
- RPS16 (ribosomal protein S16)
- APOBEC3B (apolipoprotein B mRNA editing enzyme catalytic subunit 3B)
- SSR4 (signal sequence receptor subunit 4)
- TIMM8B (translocase of inner mitochondrial membrane 8 homolog B)
- RPS11 (ribosomal protein S11)
- MYL6 (myosin light chain 6)
- TMSB10 (thymosin beta 10)
- FAHD2B (fumarylacetoacetate hydrolase domain containing 2B)
- MICOS13 (mitochondrial contact site and cristae organizing system subunit 13)
- MYL2 (myosin light chain 2)
- MT2A (metallothionein 2A)
- MRPL41 (mitochondrial ribosomal protein L41)
- UQCRQ (ubiquinol-cytochrome c reductase complex III subunit VII)
- BLVRB (biliverdin reductase B)
- PFDN5 (prefoldin subunit 5)
- RPS10 (ribosomal protein S10)
- SF3B5 (splicing factor 3b subunit 5)
- TIMP1 (TIMP metallopeptidase inhibitor 1)
- RANBP1 (RAN binding protein 1)
- COX8A (cytochrome c oxidase subunit 8A)
- MRPL52 (mitochondrial ribosomal protein L52)
- UXT (ubiquitously expressed prefoldin like chaperone)
- FAM107A (family with sequence similarity 107 member A)
- SCO2 (synthesis of cytochrome C oxidase 2)
- TUBA1B (tubulin alpha 1b)
- C12orf57 (chromosome 12 open reading frame 57)
- RPLP1 (ribosomal protein lateral stalk subunit P1)
- CENPX (centromere protein X)
- RPL18 (ribosomal protein L18)
- FIS1 (fission, mitochondrial 1)
- AUP1 (AUP1 lipid droplet regulating VLDL assembly factor)
- KRT17 (keratin 17)

Decreased expression (15):
YBX3, BRD1, GMEB2, GADD45A, BLMH, ZNF134, PCBP1, KLF7, SSRP1, ATXN2L, ZNHIT6, ZNF473, HNRNPA2B1, GPR107, PCNT

Gene set: BD-38-GC64_10uM
Dose=10uM, Fingolimod phosphate, Lysophospholipid edg3 (S1P3) Receptor Agonists;Lysophospholipid edg1 (S1P1) Receptor Agonists;Lysophospholipid edg6 (S1P4) Receptor Agonists;Lysophospholipid edg8 (S1P5) Receptor Agonists targeting S1PR1, S1PR3, S1PR4, S1PR5 (Novartis, 9908268)
Link: https://pubchem.ncbi.nlm.nih.gov/compound/9908268
